# KUC111774N

Organism: Homo sapiens
Source: Enrichr library LINCS L1000 Chem Pert Consensus Sigs
Set type: genes differentially expressed after treatment with a drug or compound
Resource: https://maayanlab.cloud/sigcom-lincs/#/Download

Up-regulated or higher (241):
ABHD4, ABL1, ABLIM1, ACKR3, ADAMTS1, ADGRL2, AHNAK2, AIM2, AKR1B10, AKR1C1, AKR1C2, AKR1C3, ALAS1, ALDH1A3, AMOTL2, APBB2, APOC1, AREG, ARHGEF2, ASL, ASNS, ASS1, ATF3, ATP9A, AUTS2,
AZGP1, BAG2, BECN1, BEX1, BIK, CAPG, CASC3, CBS, CCL2, CCL4, CCN3, CCNB1IP1, CD163, CD9, CDK5RAP3, CDKN1A, CEACAM6, CEBPG, CEMIP, CFB, CHD1L, CLDN4, CPE, CRABP2, CRYAB,
CTH, CTSL, CXCL10, CXCL2, CXCL9, CYB561, CYP1B1, DCTD, DDIT3, DEPP1, DHRS3, DST, DUSP5, ECHDC2, ECM1, EIF2AK3, ELF4, EMP1, EPHX1, EREG, F3, FIS1, FMO3, FOSB, FOSL1,
FOSL2, FPGS, FTH1, FUT8, FXYD5, GABARAPL1, GALNT7, GBP2, GDF15, GEM, GFPT1, GLS, GLUL, GPER1, GPX2, GSDME, GSR, GSTZ1, GTF2IRD1, GTPBP2, HEBP2, HERPUD1, HMGCS2, HMOX1, HSPA6,
ID1, IER3, IGFBP6, INAVA, INPP1, IRAK1, ITGA4, KAT5, KDM6A, KEAP1, KHNYN, KRT18, KRT23, KRT7, LAMB3, LAT2, LGALS3BP, LIF, LTBP3, MAB21L1, MAFF, MAGI2, MAP1B, MID1IP1, MINK1,
MLPH, MNT, MOCOS, MS4A1, MT1M, MTA1, MTHFD2, MYC, MYOF, NEBL, NEFH, NFE2L2, NFKBIA, NFKBIB, NKX3-1, NQO1, NR1H2, NUPR1, OBSL1, OLFML2A, PAN2, PARVB, PCGF1, PCP4, PDGFD,
PEF1, PENK, PERP, PFN2, PGLS, PHGDH, PHLDA1, PHLDA2, PLAC8, PLEK2, PLEKHB1, PLIN2, PMF1, POGK, PPFIBP2, PPP1R15A, PROCR, PSMB2, PTGIS, PTPN12, PTX3, PYCR1, RAB38, RCAN2, RCN1,
RELB, RGCC, RHOD, RND3, RPIA, RRP12, S100A11, S100A14, S100P, SCG5, SEMA4C, SENP6, SERPINB1, SERPINB2, SHMT2, SLC1A5, SLC35B1, SLC39A4, SLC7A11, SLC7A5, SLCO1B3, SLPI, SMAD7, SNX7, SOWAHC,
SPATA20, SPRY2, SST, ST18, STC2, STEAP3, STK26, STMN2, STS, STXBP2, SUPV3L1, TENT4A, TES, TF, TFB2M, TGIF1, THBD, TICAM1, TIPARP, TP53, TPM4, TRIB3, TRIM29, TRMT11, TSC22D3,
TSKU, TXNRD1, UBR4, UBXN6, UCHL1, UPP1, VEGFA, VPS51, VPS72, WDR45, XBP1, YAP1, ZC3H12A, ZFAND5, ZNF117, ZNF593

Down-regulated or lower (246):
ACTG2, GLCE, PTGER4, NUP93, SERPINB9, MAST3, MAFB, CDC25C, KDM3A, CAV2, NHERF1, RAB40B, SOD1, ACAT2, IL2RG, DMD, IGFBP5, HSD17B8, HCK, CTR9, TLR4, STMN1, FKBP14, CXCL14, ADCY9,
THAP11, CHPT1, VPS35, MYH10, WWTR1, NPY1R, ADAM19, SOBP, SPAG5, ARL3, PLOD2, CCN2, KIF20A, SNTB2, MMD, IDH2, PXMP2, PAPSS2, SERPINA1, HOXC10, WNT5A, CDCA3, CRYM, GNAQ, MNAT1,
CTSV, TMEM97, CSRP2, NCALD, DAPK1, HOXC6, ECI2, ARL6IP1, SLC1A1, NUSAP1, OLFM1, ASPN, LYZ, IDI1, PHTF2, ITGB1BP1, POSTN, GPC5, CXADR, STK32B, UGP2, PPP1R1A, FGFR3, NPTX2, GNPTAB,
PDE2A, TFPI, F2R, TERF1, NEMP1, PTTG1, SRGN, GNS, CDK2, DPY19L1, GJA1, RPS6KA1, UBE2A, LIMS1, G3BP1, SERPINA5, CYFIP2, CLDN10, PLK1, HSPA1A, RAP1B, HLTF, RSRP1, QPCT, SPC25,
UCP2, MRTFB, CAV1, ATRN, IKZF1, ELOVL6, TEX10, GLIPR1, CRBN, DOCK4, RASSF7, RCAN1, KIF18A, ARHGDIB, UBR7, MMP11, OIP5, TSPYL5, LAMP5, KIF23, SPAG4, CPVL, DHRS2, AHNAK, MYBL1,
ATAD2, SCN3B, NDUFA8, TKTL1, HSD11B2, ALDOB, NDUFB5, CRIP2, HACD2, ADD3, DCPH1, TOB1, BCL11B, CETN2, EPB41L2, DLGAP5, TFAP2C, ABCG1, FGF13, ZNF207, FRZB, RPA3, RGS10, BNIP3, ASRGL1,
AKAP7, KRAS, ARL6IP5, CLIC5, MAOB, HELLS, TRPM4, CXCL5, KIF14, CSGALNACT1, TUBA1A, CD200, RMI1, ZDHHC6, POLR2L, EMP2, CENPE, HAT1, MDFIC, ICOS, PRR5L, NUDT11, SLC26A2, PRIM1, NEK2,
LDB2, PRKCB, ATP5IF1, FDFT1, POLE2, NOTCH2, SHCBP1, LRP4, CHSY1, CACNA1D, SYNE2, HOPX, SLC17A7, GAS1, FLRT2, CCNF, SNRNP25, OSBPL11, COL5A2, DCXR, SPARC, PDZD2, NFIB, DHTKD1, SIRPA,
EIF4EBP2, ARHGAP29, FBLN5, LTB, CDKN3, SFRP1, DLD, GNAL, MYLK, OPN3, SERPINE2, PPP1R16B, RGS1, MAGEA1, TRIM14, SDC2, MAGEB2, SLC25A5, DGKZ, UQCRC2, RGS2, CYBA, PDE4B, NR2F2, ALDOC,
TFRC, NOSIP, MMP9, NME3, CDC25A, SNAP23, TMT1A, RAMP1, HMMR, PRKAR2B, CYCS, CRELD2, TSPAN13, HEPH, UBE2B, NRGN, P2RY14, FABP1, LAGE3, CD4, CMC2
